Organism: Homo sapiens
Source: Enrichr library L1000 Kinase and GPCR Perturbations
Set type: genes differentially expressed after knockdown, knockout, mutation or overexpression of the named gene
Resource: https://clue.io/

Up-regulated or higher (300):
ABCD4, ABHD18, ACOT11, ACVR1B, ADAMTS6, ADRA1A, AFF2, AGGF1, AGL, ALG13, ALX3, APC2, APEX2, APOE, ARID4B, ARK2N, ATF7IP, ATG4B, ATOSB, ATP6V1G2, ATXN3, AVPR1A, BAZ2A, BAZ2B, BCAP31,
BPNT1, BRD9, BRS3, BRWD1, BTBD7, BTRC, C13ORF41, C5AR2, CACNA1E, CACNA1G, CACNG5, CADM4, CCKAR, CCL16, CCNT2, CD2BP2, CDADC1, CEP295, CEP41, CHRNE, COQ8B, CRYGB, CYRIB, DBF4B, DEFB126,
DEPDC5, DGCR11, DGKG, DGKI, DKFZP434C153, DKFZP547G183, DNAH17, DNAJC16, DNAJC4, DOC2A, EDA, EDDM3A, EEA1, EFNB3, EMC1, EMILIN2, EMSY, EMX1, EPB41L5, EPS15L1, ERBB3, ERC2-IT1, ERP44, ESS2, ETV3,
EXOSC4, F11, F2RL3, FAM204A, FAM3A, FASTKD1, FASTKD2, FETUB, FGF23, FGFR2, FLJ13224, FMR1, FOLR3, FRAS1, FZD3, GABARAPL3, GABRA3, GABRR1, GALR1, GAS8-AS1, GEMIN8, GFM1, GNL3L, GON4L, GPATCH2L,
GPR153, GPR157, GPR17, GPR22, GPR32, GPX5, GRIA3, GRIA4, GRIP1, GRK1, GSTT4, GTPBP1, GTPBP4, GUCY2F, H2AC4, HAND2, HERC2P3, HERC3, HIPK2, HOXC5, HPCAL4, HPSE2, HSF2BP, IFNA2, IKBKB,
IKZF2, IL22, IL23A, IRX4, ISG20L2, ITPKC, KDSR, KIAA0509, KIR3DL1, KLF17P1, KXD1, L3MBTL1, LGALS13, LHX3, LIFR, LINC00652, LINC01711, LOC100130354, LOC257152, LOC441601, LOC729164, LSAMP, LTA, MAEA, MAGEB4,
MAL, MAP4K5, MAU2, MCF2, MMP16, MMP24, MMP27, MOB1A, MON2, MPL, MR1, MSI1, MYL6, NAB1, NDUFAF5, NEU2, NEURL1, NF1, NFIX, NIPAL3, NIPBL, NPAT, NPFFR1, NR0B2, NSD3,
NSUN3, NUS1P3, OMG, OPCML, OPN1SW, OR1A2, OR7C2, OR7E24, OTUD4, P2RX3, PCDHGB6, PDE6H, PEX26, PFN1, PGF, PHF8, PI4KB, PIK3C3, PIN4, PIP5K1A, PKD1L1-AS1, PKDREJ, PKN2, PLK3, POU6F1,
PPAN, PPBPP2, PPP4R4, PREX2, PRKAB1, PRKD1, PRPF31, PRR14L, PTK7, PTPN12, RAB40A, RAB40AL, RARB, RASL10A, REPS1, RFX7, RING1, RND2, RNF17, RNF8, RNLS, RO60, ROS1, RPE65, RPL10,
RPL13, RPL18, RPL37, RPL39, RPL7, RPS14, RPS20, RPS24, RPS28, RPS6KA6, RRN3P1, SAGE1, SCAND2P, SEMA4F, SGSM2, SIGLEC8, SLC24A1, SLC2A4, SLC49A3, SLC9A7, SLCO1A2, SLITRK2, SMAD1, SMC1A, SMG7-AS1,
SMIM2, SMIM8, SMNDC1, SMOX, SOX15, SP3P, SPAG11B, SPTLC2, SRBD1, STAT6, SUGP2, SYN3, TAS2R9, TBX4, TCL6, THRA, TNFAIP1, TP73, TREM1, TRIM23, TTLL4, TTPAL, UBC, USP12, USP49,
VIM, WDR25, WIF1, WNT2B, XIAP, XIST, ZBTB17, ZDHHC17, ZFYVE9, ZKSCAN5, ZKSCAN8, ZNF154, ZNF221, ZNF224, ZNF257, ZNF343, ZNF362, ZNF493, ZNF506, ZNF613, ZNF614, ZNF667, ZNF75D, ZNF79, ZNF813

Down-regulated or lower (300):
AAK1, ABCA2, ACAT2, ACE, ACTN3, ADAM18, ADAM20, ADAP1, AGFG2, AIMP2, AMACR, AMBN, AMELY, ANAPC1, ANGPT4, APOBEC1, ARHGEF16, ATAD3A, ATOH1, ATP6V0A2, ATXN7L1, AURKA, AVL9, AVP, AVPR1B,
AZGP1P1, BCKDHB, BCL7B, BFSP2, BICRAL, BNIP1, C2CD2L, CA5A, CACNA1I, CACNA1S, CACNB1, CACNG1, CACTIN, CALML4, CAMKK2, CAPN5, CARM1, CCDC33, CCN1, CCN2, CCNK, CDC25C, CDH7, CDKL2, CEACAM4,
CEP250, CEP63, CFAP46, CHCHD3, CHRD, CHRND, CIITA, CLIP1, CLN6, CMA1, CNGB3, CNTLN, COIL, COLQ, COX11, CREB3L1, CRYBA1, CRYGC, CYP2A7P1, DCAF1, DDX3Y, DENND1C, DGKQ, DNAAF1, DNAH9,
DNAI2, DNAJA3, DOLPP1, DPF3, DRD4, DUSP3, DVL2, EBNA1BP2, EEF2KMT, EFCAB6, EFR3B, EMC9, ERCC4, ERICH1, ESRRB, FAM76A, FAM86B1, FAM86C1P, FANCC, FGF16, FLJ22184, FN3K, FOXD2, FOXE3, FOXL1,
FRS3, FUT7, GDNF, GEMIN7, GNG13, GNRH2, GOLGA2P5, GPR50, GSN-AS1, GUCA1B, GUCY2D, H4C13, HCG26, HOXA3, HRH3, HTR1D, HTR5A, IDUA, IFNA6, IGHG1, IGLV6-57, INF2, INSL6, INTS1, IRF2BP1,
KCNA2, KCNC3, KCNJ12, KDM4C, KDM8, KIF15, KIR3DX1, KLC2, KLF15, KLHL1, KLK15, KRT19P2, L2HGDH, LBX1, LENEP, LFNG, LGALS13, LIG3, LIMD1, LOC100131298, LOC646934, LRRC23, LRRC3, LRTM1, LY6G6E,
LYZL6, MADCAM1, MAGEF1, MAP2K2, MAP3K10, MAP3K13, MAPK11, MED16, MIP, MIS18A, MMP25, MOS, MRPL19, MSH3, MSL2, MTHFR, MTMR8, MTNR1A, MYF6, MYOD1, NAGLU, NCKIPSD, NCOR1, NEK2, NHERF4,
NPY2R, NPY6RP, NUDT7, NUFIP1, OGFOD2, OIP5, ONECUT2, OR10C1, OR12D2, OR5I1, P2RX6, PACC1, PARD3, PCDHA5, PCDHB1, PCIF1, PFKFB1, PFKFB4, PGP, PHAF1, PITX3, PLA2G2E, PLCB2, PLEKHM1, PLK4,
PNPLA2, POLRMT, PPIC, PPP2R5D, PPP4R2, PPY2P, PRDM10, PRDM8, PRKAR2A, PRY, PSIP1, PSMB5, PTTG3P, PXDN, PYGL, RAB30, RAB7A, RAPSN, RARA, RAX, REG1CP, RGS11, RHBDD3, RITA1, RND3,
RNF208, ROCK2, RORC, RPGRIP1, RPL3L, RPN1, RPUSD2, RRP1B, RSPH14, RTEL1, RUNX2, RXFP3, S100A4, SCCPDH, SCN5A, SCNN1G, SEMA3B, SEMA6C, SETD2, SGCA, SGCD, SIGLEC5, SIGLEC7, SLC14A2, SLC15A1,
SLC25A42, SLC28A2, SLC66A1, SLC6A5, SLC6A7, SMPD1, SNX29, SP2, SPEF1, SPTB, SPTBN4, SRF, SSTR1, SYMPK, TADA3, TAF6L, TAGLN, TBC1D22A, TBX10, TCEAL4, TEX28, TFPT, TMEM209, TP53I11, TPI1,
TPSG1, TRAF3IP3, TRD, TREH, TRIM3, TRPM2, TSPY1, TSSC4, TUB, TUBA8, UBE2D4, URB2, USP5, VAC14, VIPR2, VPS26C, VWA7, WNT1, WNT6, YWHAH-AS1, ZBTB7C, ZIC4, ZNF174, ZNF208, ZNRF4

Gene list: LRRK2 knockdown 96h HA1E
